RNF7
Homo sapiens, Harmonizome dataset CM4AI KOLF21J CRISPRi Gene Perturbation Atlas

ring finger protein 7. The protein encoded by this gene is a highly conserved ring finger protein. It is an essential subunit of SKP1-cullin/CDC53-F box protein ubiquitin ligases, which are a part of the protein degradation machinery important for cell cycle progression and signal transduction. This protein interacts with, and is a substrate of, casein kinase II (CSNK2A1/CKII). The phosphorylation of this protein by CSNK2A1 has been shown to promote the degradation of IkappaBalpha (CHUK/IKK-alpha/IKBKA) and p27Kip1(CDKN1B). Alternatively spliced transcript variants encoding distinct isoforms have been reported. [provided by RefSeq, Jul 2008] (NCBI Entrez Gene Database, 9616)

Set type: gene perturbation
Association: gene-gene perturbation associations by differential expression of gene A following perturbation of gene B
Measurement: gene expression by RNA-seq

Increased expression (510):
DLX5, GLI3, FOXP2, MLLT3, MUC15, SERPINB4, SPAM1, ANKRD1, SLN, SIGLEC9, ATP13A4, GUCY1A1, NECTIN4, ACSM3, LYPD5, DKK1, PAX6, MUSK, ISL1, ABCA4, C3orf18, LIX1, UPK2, RANBP3L, ABCA10,
RBMS1, HOPX, PRR35, COL9A2, SLC28A1, MYL10, DLX6, C17orf78, KCNK13, GTF2A1L, GIPC3, VAX1, CNGB1, PRSS27, ASAH2, FOXG1, CYP1A1, FAM110D, PABPC4L, PKHD1L1, COXFA4L2, PCDH11X, SLC49A3, ERVW-1, TTLL8,
LGI1, ZNF503, FLACC1, GAS2L2, SLC7A9, ZNF366, ZC2HC1B, SLC2A3, ZNF385B, TNC, TMEM229A, PCGF1, HMGN3, TNNI1, SCGB3A1, OR2AG1, CTRC, OR2AG2, LRRTM2, PRB2, SLC5A8, MAP3K7CL, SLC6A4, AADACL4, ADTRP,
CD1D, RUNDC3B, CCNB3, PCDHB7, ZNF662, DCAF4L1, MUC6, BTC, PEAR1, PPBP, EGFL6, SPOCK2, HBA1, PAX7, GPR183, KCNE1, CBY3, PRDM1, LONRF2, S100A2, TMEM121, LGR5, IL2RA, MYO16, MYO1G,
RSPH1, SP5, SP9, MYL7, TNS3, ARPP21, LRRC10B, PDE7B, PTH2, SLC22A13, BMP8B, ARHGAP36, TUBB8, RSPO3, BFSP2, MYCT1, TCAF2, SUSD2, POSTN, TRPV6, GUCY2F, PCDH7, C9orf152, FAM181B, PGA5,
PROC, TBC1D3L, CEACAM6, FMOD, VGLL1, LTB4R2, OPRM1, ST6GALNAC2, ASB4, FOXC1, VCX3B, IL7R, FGFBP1, ROPN1, WDR93, OSTN, GATA2, C15orf62, MCHR1, UNC93A, H4C1, LOC122526780, C17orf114, LIPT2-AS1, FAM240A,
TEX53, LY6S, CIROZ, SPMAP1, CTXND1, RHEX, CCN5, GK3, RTL5, TMEM121B, CFAP206, TEX46, TMEM225B, IQCN, COXFA4L3, C6, CD96, ELAVL4, FOXD1, PCDHA3, CABCOCO1, SVEP1, PTPRH, TLE6, LTBP1,
KLF17, P2RY6, SOX1, ELF5, SLFN11, RNF17, SIX6, FOXL1, HABP2, COL19A1, CLDN5, ERVFRD-1, VSX2, C1QTNF1, FAM186A, PIWIL3, TCF23, GJD2, CDSN, CDKN2C, NR0B1, HSPB6, MYH13, OR51B5, SP140,
ANXA13, UROC1, MSX2, DMBX1, KCNAB3, DPP10, PGLYRP2, ASTL, ITGB6, RNF223, CHIT1, ROM1, CWH43, CARNS1, POU3F2, NUTM2B, KLK12, CYP4F3, CDH2, ERP27, VCAM1, MLC1, TMEM86A, TGM3, FRMPD2,
CTSB, DLX3, TPPP2, CYP3A43, SYTL3, ABCD2, PIK3R6, RSAD2, TRPM8, SLC4A1, DBX2, SPATA45, EVX1, DYTN, CDHR5, CTAGE4, S100Z, NPIPB15, BTNL9, EFCAB9, CRABP2, RAD51AP2, TCEA3, BRDT, CPO,
CMTM5, TMEM150B, CAGE1, COX6A2, MAPK10, NPPA, NTSR2, AGRN, CLEC4D, APOC2, SLC6A17, ARL11, TCF21, SLC32A1, TMEM132E, TEX29, C10orf105, NKX6-2, KIF12, CNDP1, LY6G6C, HMGB4, OR14A2, NPM2, SLC17A1,
DENND2D, CD226, CCDC83, C22orf31, PANO1, CYP4B1, ADRA2A, EPHB3, EBI3, WNT3, CALD1, EMILIN3, ZFHX3, ZFYVE19, LHX5, HES2, NKPD1, CSF1R, LHX9, LYPD2, TIE1, SOSTDC1, RNASEL, HIGD2B, DUS2,
RNGTT, COL5A2, NHSL1, FBN2, OSTC, PTCHD4, ZNF283, MID1, SPNS2, MAP4K2, TRIM38, TAGLN, DLK1, ITGB5, SIX3, CADM1, PCDH9, ZNF235, ENC1, SLC8A1, MYL9, PALLD, ESRRB, RBBP8, PHKB,
FST, EDNRB, PTPRD, VPS25, SPMIP3, CRYBA1, F10, SPMIP2, ZFHX4, PRTG, SEMA6D, LAMB1, TMEM87A, FKBP10, GMEB1, FZD5, GPC3, TRPM3, MEST, LURAP1L, DUSP8, ECE2, TBC1D9, GSK3B, ANKRA2,
RHBDL1, TTC29, GATA3, PDLIM5, LYPD6B, ARL4C, CENPVL3, FANCM, SIX1, SVIP, GRIK3, PHEX, MYORG, FYB2, RADX, FETUB, PTPN13, SHROOM4, ELMOD2, KBTBD6, WASF1, ABCA1, LOC124904942, DDR1, ADAMTS6,
GAB2, MVB12B, RAB32, SHROOM3, RBIS, PCGF5, PLPPR1, UNC5C, SAMD4A, FYTTD1, ANXA2, ARHGEF38, PCTP, CTNNA3, FREM2, MECOM, TLE4, SLC5A3, KIAA1217, GMEB2, USP54, CCDC92, EPHA4, RPL35, MBNL2,
SLC60A2, CNOT1, TAGLN2, CDK14, SOX6, CNTN5, CCDC146, RASGRP1, STOX2, HAPLN1, ZIC1, ALS2, ZNF608, ASXL3, PHC2, IKZF2, ANKRD13A, UBE3A, ZNF623, TONSL, STARD10, SERTAD2, MAGI3, CXCL14, GLIS3,
PDCD4, KANSL3, IGFBP3, HIVEP3, TAOK3, UTRN, COL11A1, FBXL17, RPGRIP1L, GPM6A, RDX, MPP1, LRRC9, BSN, MAPK8, ZNF397, TMSB10, CCDC149, STK3, SEPTIN2, UQCR11, STC1, EPSTI1, WNT5A, FRZB,
TSNAXIP1, CEP290, PLCXD3, SESN3, PIPOX, MAP4K5, NEBL, ITGAV, ANGEL2, TRPS1, KALRN, ENTREP1, GCNT4, TPM1, RNF34, MZT2A, ABCA3, MEIS2, IGFBP5, TAMALIN, IGSF6, PLXDC1, PRB3, SHB, CASKIN1,
SLC25A46, ZBTB12, CLDN4, MYL5, PTPRR, BAG6, CEMIP2, NOX4, SGPP2, MAML2, LRP2, DACH1, ECHS1, WRNIP1, BBS10, AMIGO2, TJP2, CORO1C, DNAJC6, NXF1, PNPLA8, EPS8L2, DTNA, ARHGEF18, NUDT7,
TENT2, COL28A1, DNAJC1, RITA1, SMAD3, FZD6, MLLT11, SHQ1, LAGE3, PLEKHA3

Decreased expression (182):
PADI2, FOXD3, JAG2, IFI6, PAQR6, ZNF624, JOSD2, VWC2, IRF7, CDYL, CATSPER4, TGFBR3L, S1PR5, AMZ2, SAMD1, NYAP1, FAM163B, SLC22A6, ITIH4, MYL3, RNF7, MFNG, PTPRZ1, GTPBP1, RSPO2,
ECEL1, POTEJ, SAMD15, EFCAB12, TMEM190, BICDL2, GGTA1, RGS2, GLYATL1B, PLAC1, SRXN1, ANKRD53, HSD17B3, ANAPC2, TTC22, ART4, CCM2L, PAK5, ALG1, USP44, ITGA6, CNTN1, ALDH7A1, FIS1, SLC4A7,
KCTD8, ORC3, JARID2, KEL, DCX, OR3A2, RIDA, DYNLL2, FGFR1, FILIP1, IMPA1, PDAP1, CACNA2D3, KCTD16, LHPP, HNRNPA3, PDE2A, ZNF287, RPS6, TMEM222, NOL11, DHX8, SERBP1, PPAT, NASP,
UBE2E2, NLGN3, DNAH7, HSPD1, THOC1, RPS13, CAPZA2, WDR55, TMED10, RNASEK, DGKB, PMS2, PYY, USP9X, TBC1D8B, AGAP4, DPPA4, IAPP, P2RY12, FCGBP, NUDT3, MAPK9, ACHE, AK4, PHC1,
KIRREL3, MAGI2, DDX39A, AP3M1, YARS1, PRKCA, NDUFV1, SPRYD3, FBXO30, YY1AP1, SND1, NDUFS6, MSRA, PHGDH, COBL, TMEM183A, COQ8B, BCAS4, CCDC24, NAP1L1, GABRB3, DDI2, ZNF570, KIAA0753, HTR7,
PARP14, SPMIP8, GDF3, TLL1, SLCO4A1, DNM3, PCNP, PDRG1, SOX13, RCC2, JPH4, SRRT, A2M, CLDND2, CHAC2, OSBP2, CNOT7, NBAS, MCMBP, SYN3, SNTG2, TBC1D7-LOC100130357, PELO, UHRF2, CR1L,
SMARCA5, LSM3, DUSP14, DOK3, MRPL46, GPR176, ARF3, RNF138, SCAP, CLEC2L, TSPAN7, MYH7B, ARHGEF25, DDR2, ST13, TMEM243, INTS11, CFAP91, LAMP1, MYO19, SDF2L1, CCNI, NIPAL1, NOP56, PRRX2,
DNMT3B, NADK2, ZBTB43, GRID2, KSR2, L1TD1, DNA2
